# BRD-A01645196_garcinol_PC3_24_h_10_um

Organism: Homo sapiens
Source: Harmonizome dataset LINCS L1000 CMAP Signatures of Differentially Expressed Genes for Small Molecules
Set type: small molecule perturbation
Association: gene-small molecule associations by differential expression of gene following small molecule perturbation
Measurement: gene expression by L1000 assay

Increased expression (60):
DDC ANGPT1 ABAT SPRY2 GOLIM4 IGHM GRN KLF9 TTN SARS1 ADGRG6 DDX42 CEBPG SPINT2 AGR2 ATP2B1 COL9A2 MTHFD2 SYNE3 MYBPC1 IRS2 LAMC2 MB CDC42 PHGDH
1060P11.3 KLHL24 TMEM47 SERPINE1 PON3 ANXA3 EIF4EBP1 CDA TIMP3 SH3TC1 FOLR1 TFAP2B SLC7A11 STAT1 LAMB3 ACTR2 IFI6 RPS11 WARS1 MAPKAPK5 ADAM10 PDE4DIP B4GALT1 SF1 HMOX1
H1-0 CBS PRR16 CXCL13 PCDH9 ASNS DDX17 IL13RA2 GREM1 SULF1

Decreased expression (43):
ALDOA, AQP3, BNIP3, C3, CD44, CD74, CILP, CLDN10, CPA3, CPB1, CXCL14, DDX3Y, DEFB1, EFHD1, EIF1AY, FGFR3, GATM, GJA1, H2BC8, HBB, HEY1, HLA-DQA1, HLA-DQB1, HOXB2, IPO13,
JCHAIN, LAMP5, LRRC17, LYZ, MAN1A1, NME4, OLFM1, PDLIM1, PLOD2, REEP1, RPS4Y1, S100A9, SNAP25, SPAG4, SRGN, TACSTD2, THAP11, TOMM70
